CRCGN009_HEPG2_24H:O04
Homo sapiens, Harmonizome dataset Carcinogenome Chemical Perturbation Carcinogenicity Signatures

geldanamycin 2.5 um perturbation at 24 h in HEPG2 (Carcinogenome)

Set type: small molecule perturbation
Association: gene-small molecule perturbation associations by differential expression of gene following small molecule perturbation
Measurement: gene expression by L1000 assay

Increased expression (1000):
P4HA2, HSPA1A, HSPB1, UBE2L6, CDPF1, DUSP14, CDK7, H2BC21, ADGRE5, TM9SF2, TIMP2, TNIP1, CTSL, LCN2, BAG3, CYTH1, PPARG, MSRA, ABL1, FOXO4, MOK, PRKCD, FBXO7, FOXJ3, ADI1,
UBQLN2, H2BC12, TIMM22, ASB7, RAB11FIP1, FAM20B, DNM1L, STIMATE, BNIP3L, TERF2IP, FRS2, CGRRF1, TP53BP2, BCL7B, DHRS7, NCOA3, ARL4C, MYO10, PTK2, H1-5, TM9SF3, TENT4A, TXNL4B, LOC124907782, BAD,
LRPAP1, GOLT1B, MAMLD1, USP7, FLT4, VAV3, ANO10, CIAO3, YPEL5, NCK2, NR3C1, TPD52L2, NSDHL, TLR3, CARMIL1, GFOD1, SARAF, PRDX5, TMEM109, EFCAB14, PPP1R13B, FBXO11, PRCP, ABHD4, HMGCR,
LGMN, BLCAP, GNB5, STYK1, HDGFL3, KIRREL1, NCK1, MKRN1, ZNF394, FASTKD5, P2RX2, ATP11B, BEST2, OSER1, EED, TMCO1, ADAMTS8, TBC1D15, ASIC2, PAK4, SYF2, GLUL, CACNA2D1, RALB, BIRC2,
PDLIM1, ZNF16, PEX11A, SYNGR3, H2BC14, TRAPPC6A, EPN3, ATP2C1, ZNF263, MBTPS1, IL21R, TNFSF18, WBP11, IGHMBP2, SPRYD7, BACE2, CNOT8, ORC4, PSMD9, CBR3, RNASE7, FRMPD4, CPLX2, GARRE1, CIRSR,
BCL2L11, ATG16L1, GDPD5, FOXD2, UBE2L3, ERP44, MS4A12, MACO1, PPP2R5A, TLX3, PRKX, PTMS, TEF, CAPN9, FOXB1, CAB39, ZNF589, ZNF362, TESK1, SPOCK3, CA4, INHA, HMHB1, ARIH1, DDHD2,
PSG2, RNF114, HDAC2, FABP2, SHB, INSL5, BCAP31, SEC14L4, SSTR2, PRKRIP1, IGFBP3, NDUFAF5, GRWD1, JUP, FBXO22, HOXA10, PLA2G2F, H1-3, HBP1, TSC22D3, SCRN3, PRKCE, NPDC1, IL2, SMIM40,
CD177, LMTK2, TCEA2, NEU2, KHDRBS2, NUCB2, JADE2, ARF1, CD22, TAF13, HMGCS1, NHERF2, HSPA1B, SMARCD2, PTPN21, PNRC1, MAPKAPK2, CCNA1, PARP1, ZSCAN2, GNAI1, STS, DNMT3A, RAD21, WDR48,
UGDH, MYEF2, MEST, GPATCH8, PTPN1, RAB27B, GADD45G, POU3F4, DAZAP2, PKD2L2, H2BC3, P3H2, CFLAR, ATG14, CTSD, PRMT8, RGPD1, HACD3, H1-4, NANS, IST1, BCO1, NIPAL3, GLRA1, PPM1A,
APP, BRSK2, MMAB, MAX, ZBTB7C, TEX10, GPR85, TWF2, EDN1, SPSB3, VHL, PAQR5, B3GALT5, HSD17B11, SACM1L, WDR47, CTNND1, CAMK2N1, SSTR1, KCNAB3, TIPARP, PYY, MALT1, TXLNG, DSE,
POLH, MMP25, RAG2, GABRA3, FUT1, TMEM50A, GNGT1, LMAN1L, PTPRS, EMC10, CLDN5, SEMA6C, PLA2G15, PPP2R5E, RNF11, ITGA2B, ZFHX3, CEP97, QSER1, TNFRSF9, CNKSR2, ANO2, ETV3, NDEL1, ZIC4,
IL3, CAB39L, ALOXE3, ACOXL, SEMA3E, GFPT1, SLC6A9, ARRB1, TAPBP, IGF1R, SGCB, FEZF2, PDE5A, RTF2, NKX2-8, USP3, RAI1, ZNF286A, BCAS1, MAP7, CABP2, F11R, CUX2, ECD, SOCS2,
RFNG, RYR2, CRTAP, B3GALT2, TBR1, SRC, ULBP1, EFNB1, AQP8, TMLHE, TAF1, PURG, CCDC186, METTL16, SPTLC2, LBX1, NEUROG3, LAP3, KIAA0513, SKIC8, SPACA1, FCHO1, AP4E1, YARS2, PTGS2,
FZD1, CCT8L2, CABP1, ANKS1B, NRXN1, ENTPD2, TGFBR2, NOX3, MYLIP, FBXO31, DGKE, TIAM1, RBM22, TGFB1, ABI1, SYPL1, BMP3, CBLL1, S100A5, MAGIX, ADRA2C, CYFIP1, SKP1, HEXIM1, IMPG2,
ZFYVE9, SEMA3D, MLNR, TRPM6, BCKDHA, MORF4L1, ANKH, NOTCH1, CTDSP2, VGLL4, SYN3, TRPC3, TBC1D22B, OSBPL2, HTR6, TNFRSF11A, ZXDB, NXPE4, RNF19A, CHD6, GPR18, ATP6AP1, POU6F2, SLC11A2, IQSEC2,
YME1L1, ATP6V0C, ZNG1A, GABPA, CEMP1, PTPN14, SLC35A3, RYBP, OGA, MAP4, RGS20, OSBPL9, PHAF1, RERE, CABP5, CACNA1C, KLF3, ICOS, RXFP3, FNBP1, RAB3A, UPK1A, DSTYK, ETS1, PIGT,
HOXA2, TRIM56, OXCT1, H2AC19, SCAI, SDHA, ZNF250, PDXDC1, CPLX3, KDELR1, CAMK4, ATG5, GRIK1, SYTL2, ETHE1, GFI1B, GJD3, DOC2A, UBN1, HTR2A, ZC3H7A, DNAJA1, GUCA2B, HUNK, NDRG1,
STX1A, GRIN2C, IL7R, GRN, SLC35A1, MED25, FAM204A, TRMT9B, FOXE3, SMNDC1, H2BC5, MFSD6, ZDHHC7, GLP2R, MCHR1, KCNA4, GEMIN7, THSD4, CWH43, CCDC106, GPR50, TNFRSF4, TMBIM1, MPZL1, TP53,
CYTH2, NDUFA5, GTF2IRD2B, DCAF13, VPS39, AREL1, RANBP9, SNCA, ACP3, ATP2B3, VN1R1, FOXD3, NRXN3, PDE6H, OR3A2, ATG101, HOXB3, WFDC1, FMR1, SPAG7, CFAP43, PGM5, CDKN2B, HCRTR1, GHR,
KLHL25, DNAJC28, AKAP5, POU1F1, JPH2, IGF2R, SERINC1, BSN, CLSTN3, UQCRC2, HYAL4, BRF2, AHDC1, DYRK3, C5AR2, CRX, ASIC3, USP53, SETD2, MTCH1, ISOC1, ZNF350, ITM2C, SCARB1, SLC26A4,
KLRB1, GORASP2, IGF2BP2, POLR2J3, FTH1, IFNA6, YIF1B, CCDC28A, LBR, HOXD10, DLGAP1, IL17F, PLEKHA2, LINC02854, TRIM11, SPAG8, PLEKHF2, CASS4, KRT9, H2AJ, DRD3, LAMA4, ROM1, HHLA2, PACS1,
GRIN2B, LIMS2, MAP1LC3B, CRTAM, NAB1, SMPD3, TRIM38, MAPK4, FOXN1, SNPH, FGF12, TWSG1, TFDP3, CYSLTR1, LRIT1, NME8, LRRTM4, MDH2, XCL1, CORO1A, AHNAK, CEACAM7, SPIN2A, SYNPO, ABCG1,
OTULINL, ADRA1B, PI4K2A, RNF103-CHMP3, MBTD1, CSF1, H1-2, FOXL1, CSF1R, UNC13A, MTMR12, B3GALT1, TRIM49B, CD46, OPN1SW, ZKSCAN8, VPS26C, KCNB2, MSMB, PAPOLB, CCDC144A, ONECUT1, IL5, CUL2, TBX5,
HOXD13, COQ8A, IGFBP2, TMEM8B, SLC19A3, VSX1, GPR162, PDE12, ADCY10, CNGB3, LHX6, LITAF, NPAS1, SATB1, GRM3, FASLG, MTSS2, TXNIP, IFRD1, CD160, CTDSPL, VAMP3, FOXJ2, GP5, PLCH2,
WASF3, IBSP, NDUFA9, PSG5, ZBTB3, MTRF1L, HOXD9, STXBP6, DNAJA2, CXCR3, SSTR3, PRKRA, ZCCHC14, CCDC69, CBX8, OR3A1, PRR15L, FAABTP, JRK, DERL1, LINS1, RFX3, CHERP, ST8SIA2, KCNH1,
GTF3C3, POU4F3, KLK15, PSEN2, PRDM9, BDKRB1, SLC9A2, NUCB1, STK10, CCT8, TRHDE, NDUFAF7, HRK, IFT22, RAB4A, IRF1, TRAP1, CYP7A1, OSGIN1, SERINC3, NECTIN1, GBX2, TRIM13, HSPD1, LFNG,
ADRB1, HCRT, PBOV1, CNGA1, KNL1, PDHX, ZNF585B, NNAT, KITLG, H2BC17, PRKAA1, PIAS1, IL26, AMBRA1, SCT, THNSL1, AMELX, GAS6, GRIK4, PCDHGA11, LGALS9C, TAB1, PGK1, GLYAT, GREB1,
HTR1E, PLEKHB2, SOX1, MSH4, CDH8, TEX12, H2BC4, TIGD6, SCN2B, WAC, KCNE1, FBXW11, HOXA11, TMEM127, CITED2, PRKN, GABRA1, PPARA, PCYOX1, OXSR1, RGCC, CYCS, GAD1, RGS7, TMEM132A,
CAMSAP2, ATP1B1, ADGRD2, GABARAPL2, TRIM31, RINT1, CXCL13, GRM7, CSPG4, HPCAL4, B4GALT5, OSBPL1A, C6orf89, GP1BA, PIK3CA, SLC15A3, DIO2, CHRND, TACR1, TSPAN3, MMP9, LAPTM4A, ZNF322, GPR161, SLC7A10,
YY1AP1, RHBDL1, EID1, CASZ1, GPR87, GABRA5, TSC22D1, DOT1L, ADPRM, EPB41L4A, BRINP2, CCNK, PRSS23, SLC1A3, TRAK2, MARK4, CAV2, CACNA1F, APOL3, ADAMTS12, WT1, CDC25C, USH2A, KCNJ3, SLC2A4,
CCDC121, PDIA3, MILR1, DLX4, STAT5B, PRKAG2, SACK1E, MXD4, IL9, ZNF12, CYLD, PDE8A, AKAP6, NRDE2, ANKMY2, NLK, COQ8B, PNMA3, PHEX, GLRA3, COL4A1, TBX21, GPC5, ACKR2, ANKFY1,
RIOK3, ERC2, RTN3, BUD31, PTCRA, ZNF37A, LRRC31, ZKSCAN4, MYO5A, SHANK1, SNIP1, FSTL4, FBXO24, ZNF780B, FBXL2, H2AC4, GNAT1, GPR137B, WASL, PTGDR2, HPCA, IQSEC1, RAD51B, ST7L, P2RY10,
FOXC2, RBBP7, BTN3A1, BMPR2, RAD21L1, CAPN5, TMEM212, CHRFAM7A, SQLE, GMPR, ZFP64, SLC8A2, ZNF460, COTL1, CBLN1, SRI, KAT6B, COL4A2, PRL, PLEKHO1, RFPL1, NPBWR2, RALGDS, IL15, CALM3,
ACOT11, NLGN3, NEUROG1, KLHL1, INHBC, SAMD4B, DCTN4, FAM120C, GMEB2, ZC3H15, NPRL2, NR2F2, SAE1, PZP, TUFT1, NR2F6, TULP1, PDE4D, CYSLTR2, KCNJ5, RAC2, FGF8, GABRD, ALOX12B, PKNOX1,
LIFR, CUL3, MTSS1, IMPG1, SLITRK2, SCIN, NRXN2, COL2A1, ASCL1, FBN2, CHRNA4, ARHGAP35, FOXL2, IL10RB, EFNA2, TFAP2A, OR2J2, VGLL1, C1QA, IL1B, DCTN6, IFNAR1, HPRT1, NEFH, BTBD7,
ATP1B4, CD63, ITPKB, IL4, TRPC5, SPI1, CD9, KAT6A, FZD2, RASAL2, CAPN11, SEMA3F, PSMB8, NEUROG2, CORT, TAS2R9, PLA2R1, IKZF5, GOLGA6B, TNF, MAPKBP1, CFAP68, ZFP36, RHAG, MUC4,
HSF1, AKIP1, DDB1, CRELD1, SQOR, HS6ST1, H2BC9, RLF, PPFIA3, PRDM10, CRKL, GNAO1, EXD3, KANSL2, ELK4, GSC2, HNRNPUL2, ARL6IP5, LOC122526780, KCNF1, AP3S2, GRIA1, ATP1B2, VEZT, H2AC11,
ICAM5, NMUR1, FLT3LG, VPS33B, ASTN2, DNM2, MPPED2, PIH1D1, SLC16A1, TAPT1, PRRG4, THAP3, ANKRD11, KLK2, STMN3, ZNF391, CLDN14, FGFR2, CNGB1, CHST1, PSPN, IDO1, WDR82, NPHP1, LMOD1,
MED21, CAV1, EOLA1, GJA5, HES2, PLP2, H2BC15, CAMK1D, SIX2, RAVER2, FN3K, MYZAP, SECTM1, TLL1, DDI2, GIT2, STIM1, GABRB2, ATRNL1, IER5, XCR1, TAS2R7, HNF4G, APOBEC3G, PGCKA1,
RFXAP, CLDN11, KALRN, AP1G1, CNTNAP3B, EPAS1, GNPTAB, CIB2, H3C7, LPGAT1, RMC1, PHF24, PTCH1, ZNF207, ZNF674, KRTAP9-9, SUMO1, CHRNA6, CRYBA1, SLC5A4, PPP1R15A, PIK3IP1, MS4A2, H2AC25, CDKL1

Decreased expression (628):
ZDHHC6, GALE, STUB1, C2CD5, CNDP2, PLS1, TIMM9, PLEKHJ1, SLC5A6, ANKRD10, ABCB6, CCDC86, PPP2R3C, UBE3C, IER3, MELK, PCK2, NLRP2B, MRPS16, AMDHD2, PYCR1, DUSP6, MRPL12, TUBB6, ARFIP2,
ETFB, TRIB1, INTS3, ASCC3, DSG2, NFKBIA, DPH2, CDK4, MYC, RUVBL1, CETN3, AGL, POLR2I, FABP5, TCERG1, TLCD3A, HEATR1, RPIA, POLE2, NENF, CHMP4B, TLR4, CDC20, PREB, RXYLT1,
ELAC2, TCTN1, RSU1, SUV39H1, PSRC1, PIK3R4, ADO, TOP2A, HMGA2, SLC25A13, DDB2, DHX29, SKIC2, PSMG1, CHEK1, ITGAE, PAFAH1B3, SCAND1, FAIM, CDK1, CDC25B, CCNA2, GNAS, ACOD1, SLC2A6,
UBE2A, TSPAN4, FAM216A, CHMP6, LSM6, FGFR4, RBM15B, SLC37A4, MAPK13, IFRD2, ZNF593, CD320, CENPE, RRP9, SRMS, CPSF4, ABCE1, KHDC4, STAMBP, ZBTB35, SPDL1, TIMM10, COA3, IPO4, GLOD4,
MSH5, NIPSNAP1, GEMIN6, MYBL2, POLD4, SRRD, NOC3L, RMI1, TNFRSF21, TXLNA, PUS1, TIMM8B, SPG11, NDUFB1, THTPA, AARS1, TCFL5, DNA2, SLC35B1, MTG1, ZBED5, GLRX, STK25, ASF1B, GMPPB,
GNPDA1, ZPR1, SLC38A10, KEAP1, MPV17, PPY, IARS2, ALG6, STX4, CSTF3, ENOPH1, METTL1, SMC6, BIRC5, ICAM3, QTRT1, SACS, NUP85, OXLD1, PMS1, DUS1L, BCCIP, MCM10, PCNA, ASPSCR1,
COA4, IBTK, PRMT3, CCDC90B, NDUFAF3, MSRB1, DECR1, UQCRQ, RAP1GAP, CDC7, COG4, BAZ1A, VARS1, ZNF692, TOMM6, COQ4, AURKB, FOSL1, POLA1, HSD17B8, CEP55, JPT1, MSANTD2, ACADM, ENOSF1,
IDE, PEPD, RPA3, NIT1, TFB1M, PDCD11, POLR1G, FOXK2, POLR2L, SQSTM1, RFC5, EBNA1BP2, DAZAP1, TRMT13, NAT9, IMPDH2, PUS3, AGA, SLC16A6, APBA3, MEA1, CAPN3, PPP2R3B, THAP11, BCS1L,
SLC50A1, PAM16, ARSA, BARD1, TDP1, IL13RA2, MRPS7, WDR43, GCDH, UFL1, HMG20B, NHP2, NFIL3, EGR1, BYSL, LCMT2, MRPL3, SRP54, SNRNP40, ORMDL2, S100A13, ACY1, PPIP5K2, ICAM2, GTF2E1,
DAPL1, CDK2, CCNE1, SNF8, TRIP13, RPS27L, LOC124908558, DERA, UGGT2, MRPS33, PYGL, CTPS1, HOOK2, WDR12, TUBG1, CYREN, RELB, CUTC, TMEM208, GPX4, CENPX, CBR1, WASHC4, MRPS31, AKAP11,
PMVK, ASL, SLC25A10, PGAM4, SLIRP, ZNF83, SLC35F2, PFAS, AKR7A2, MUS81, AIMP2, NPLOC4, GTF2H5, GSPT2, POLR3K, RIOX2, ARHGAP1, EIF2B4, B3GAT3, DHRS4, NUTF2, MDN1, RRP12, MRPL23, VAT1,
MAP3K20, CHAF1A, PIPOX, PLS3, SLF2, RPL36, RPAP1, ZNF586, GATM, POP5, AP1AR, FKBP3, EXOSC8, MRPS17, CH25H, DDX56, CDC6, NUP88, GTF3A, EIF2S1, DCPS, MTO1, MRTO4, MTERF3, SERPINA2,
BAX, PPP3CB, ECH1, DCPH1, FARSA, NCAPG2, TBC1D10C, PPP1R14B, SMYD5, PEX10, ANXA5, AKAP8, RWDD2B, NCLN, EDEM1, TASOR, UCHL3, MDC1, EIF4EBP3, HGH1, ZDHHC24, CCNB1, ATP5MC1, FAM174C, MRGBP,
YKT6, ATIC, ZNF274, MAK16, SLC25A46, SNRPG, ZNF518A, NPM3, EEF2KMT, ASPM, SLC25A11, TMEM147, CDKN3, ANKRD17, MAP2K2, CISD1, ATP5PD, ENTR1, DPP8, LRIG1, MED13, AASDHPPT, RBFA, POLI, FAAP100,
PGAP2, MORC2, TIPIN, MPHOSPH6, TRMT61B, PAGR1, METTL3, CCDC15, RBKS, KIF14, ERH, BBS1, SCCPDH, MARCKSL1, TMEM126B, NDUFC1, HLTF, TEX30, PRKDC, TOPBP1, ACTR10, DHFR, DCK, NCAPH, SNAPC1,
CIDEB, HDAC6, ZWINT, MCM5, SEC23A, GALK1, COMMD8, TBC1D31, LOC128966570, PGPEP1, RMDN1, TACC3, APPBP2, SUCLA2, ADAMTS1, CAPN10, TBP, GTPBP6, CBR4, HADH, PACSIN3, KNTC1, PCMT1, NT5DC2, ACP6,
ZNF32, NME1, RBX1, WDR77, TRMT2A, MRPL17, SSBP1, TRAPPC4, NUP42, TTC4, SLC7A9, COQ2, HMMR, THOP1, POLE, LAD1, CARD8, A1CF, SLC7A5, LIF, ZW10, TRAPPC12, RPL26L1, GATB, JADE1,
ZMYM1, ATAD3A, ZBTB24, ENDOG, ABHD14A, CHUK, UBA3, MYCBP, ZNF451, WDR91, DHRS2, VKORC1, UAP1L1, DSN1, YARS1, PCYT2, APEH, CDCA4, FUT8, CAPRIN2, EXOSC9, SPHK1, MTCH2, WDR18, SLC25A32,
TM4SF4, ACYP1, ASF1A, SPOUT1, U2SURP, TRABD, SRSF2, NDUFAF1, GAMT, RBM14-RBM4, PPRC1, RFC4, GMPPA, AGAP4, ATP5F1D, ATXN2, MCAT, GEMIN2, PUS7, LSM7, MTTP, KRT75, DUSP3, ARL6IP4, UMPS,
TELO2, FTSJ1, BCKDK, SLC39A4, DYNLL1, CKLF-CMTM1, TIMM13, AGMAT, UROS, SUPT20H, DNPH1, FIBP, SENP6, MRPL57, CPNE3, CENPU, GAA, HPD, EGF, STX10, EXO1, NINJ2, TP53RK, EMC9, REG3A,
TRAPPC8, MRPL58, PCM1, BOLA2B, CYBC1, ZKSCAN7, RSAD1, MED16, GPATCH2, COX7A2, LIPG, NNT, EEF1E1, MAD2L1, FIS1, HRAS, ZMIZ1, TBC1D3G, GRAMD4, TNNC1, AZIN2, AHCYL1, STT3A, MYG1, INTS6,
NDUFA7, PSME2, ARMCX5, DRAP1, VCAN, TP53I3, DDX11, ARMCX6, KIF18B, MRPL19, ZNF76, ACBD4, CASP8AP2, GINS1, ENAH, DNAJC13, TOLLIP, TSLIG3A, CARHSP1, NOP16, SLC30A9, MCTS1, RBBP4, ZNF202, R3HCC1,
SURF2, GGTLC1, DENND4B, AK8, THOC1, KANSL1, LRBA, GCLM, ZNF239, NUP43, SMC4, ICAM1, REG1B, NAP1L4, NELFE, NDUFS7, TMA16, TNFRSF12A, ERO1A, RPRD1A, MTX1, LACTB2, STRN3, GTPBP2, PYCR3,
RPS6KC1, LMF2, SMAD1, PDF, NAP1L3, NOP14, UTP20, SPTAN1, LOC128966622, TMEM185B, EIF4ENIF1, PRODH2, KIF13B, NUDT1, MYO18A, NUP62, ZWILCH, SEC23IP, MYL6B, RAB33B, ASXL2, UQCR11, RBBP8, NEK4, PWWP3A,
MOGAT2, CEMIP2, MGA, POLDIP2, SERPINE1, TRIM27, TMX1, ITPA, MICU2, CDCA8, POLK, WDR6, DEFA6, PRR3, LUM, NLE1, DARS1, RNF128, OGFOD1, PNPLA6, PSMD10, FBXL4, TAF1D, APOH, SLC25A22,
HNRNPA2B1, IFT88, GPN3
